Gene set: CPC010 MCF7 6H-BRD-K85853281-10.0
Species: Homo sapiens
Database: Enrichr library LINCS L1000 Chem Pert
Set type: genes differentially expressed after treatment with a drug or compound
Resource: https://clue.io/

Up-regulated or higher (65):
- ADAM17 (ADAM metallopeptidase domain 17)
- ADCY9 (adenylate cyclase 9)
- ADSL (adenylosuccinate lyase)
- AGER (advanced glycosylation end-product specific receptor)
- AK2 (adenylate kinase 2)
- ALB (albumin)
- ALMS1 (ALMS1 centrosome and basal body associated protein)
- ANGEL2 (angel homolog 2)
- ASCC1 (activating signal cointegrator 1 complex subunit 1)
- ATAD2 (ATPase family AAA domain containing 2)
- ATP6V0E1 (ATPase H+ transporting V0 subunit e1)
- AURKA (aurora kinase A)
- B9D2 (B9 domain containing 2)
- BRD4 (bromodomain containing 4)
- C6orf120 (chromosome 6 open reading frame 120)
- CAPN10 (calpain 10)
- CASQ2 (calsequestrin 2)
- CD53 (CD53 molecule)
- CDK10 (cyclin dependent kinase 10)
- COPE (coat protein complex I subunit epsilon)
- COX7C (cytochrome c oxidase subunit 7C)
- CPA2 (carboxypeptidase A2)
- CTRB2 (chymotrypsinogen B2)
- DICER1 (dicer 1, ribonuclease III)
- DNASE2 (deoxyribonuclease 2, lysosomal)
- DPY19L2P2 (DPY19L2 pseudogene 2)
- ECEL1 (endothelin converting enzyme like 1)
- EID1 (EP300 interacting inhibitor of differentiation 1)
- ERAL1 (Era like 12S mitochondrial rRNA chaperone 1)
- FAM50A (family with sequence similarity 50 member A)
- G3BP2 (G3BP stress granule assembly factor 2)
- GOLGB1 (golgin B1)
- HAX1 (HCLS1 associated protein X-1)
- HBB (hemoglobin subunit beta)
- HNRNPA3 (heterogeneous nuclear ribonucleoprotein A3)
- HSBP1 (heat shock factor binding protein 1)
- IDH3G (isocitrate dehydrogenase (NAD(+)) 3 non-catalytic subunit gamma)
- IER3IP1 (immediate early response 3 interacting protein 1)
- IGF2R (insulin like growth factor 2 receptor)
- IGFALS (insulin like growth factor binding protein acid labile subunit)
- IL17RC (interleukin 17 receptor C)
- ITGA8 (integrin subunit alpha 8)
- KAZN (kazrin, periplakin interacting protein)
- KIFC3 (kinesin family member C3)
- KRT12 (keratin 12)
- KRT31 (keratin 31)
- LIMCH1 (LIM and calponin homology domains 1)
- LUM (lumican)
- NEU2 (neuraminidase 2)
- NPAS2 (neuronal PAS domain protein 2)
- NR3C1 (nuclear receptor subfamily 3 group C member 1)
- NRG1 (neuregulin 1)
- OLFML2B (olfactomedin like 2B)
- PHC1 (polyhomeotic homolog 1)
- PROM1 (prominin 1)
- PTMA (prothymosin alpha)
- RADX (RPA1 related single stranded DNA binding protein, X-linked)
- RRN3 (RNA polymerase I transcription factor RRN3)
- SNX6 (sorting nexin 6)
- TBC1D1 (TBC1 domain family member 1)
- TOX4 (TOX high mobility group box family member 4)
- WWC2 (WW and C2 domain containing 2)
- YME1L1 (YME1 like 1 ATPase)
- ZNF821 (zinc finger protein 821)
- ZNF83 (zinc finger protein 83)

Down-regulated or lower (105):
- EED (embryonic ectoderm development)
- KAT6A (lysine acetyltransferase 6A)
- S100A13 (S100 calcium binding protein A13)
- WASHC3 (WASH complex subunit 3)
- KXD1 (KxDL motif containing 1)
- FLJ42627 (uncharacterized LOC645644)
- CAT (catalase)
- CARMIL1 (capping protein regulator and myosin 1 linker 1)
- MNAT1 (MNAT1 component of CDK activating kinase)
- XPNPEP1 (X-prolyl aminopeptidase 1)
- ALDOC (aldolase, fructose-bisphosphate C)
- DDX10 (DEAD-box helicase 10)
- TMEM97 (transmembrane protein 97)
- ABCD2 (ATP binding cassette subfamily D member 2)
- HSPA13 (heat shock protein family A (Hsp70) member 13)
- CD4 (CD4 molecule)
- ABI2 (abl interactor 2)
- ACAA1 (acetyl-CoA acyltransferase 1)
- GNPDA1 (glucosamine-6-phosphate deaminase 1)
- HNRNPH2 (heterogeneous nuclear ribonucleoprotein H2)
- TASOR2 (transcription activation suppressor family member 2)
- HOXB8 (homeobox B8)
- FOXN1 (forkhead box N1)
- AP3S2 (adaptor related protein complex 3 subunit sigma 2)
- ERAP1 (endoplasmic reticulum aminopeptidase 1)
- FFAR3 (free fatty acid receptor 3)
- ARSD (arylsulfatase D)
- CCN2 (cellular communication network factor 2)
- FUT3 (fucosyltransferase 3 (Lewis blood group))
- CTRL (chymotrypsin like)
- ATP9A (ATPase phospholipid transporting 9A)
- DDB2 (damage specific DNA binding protein 2)
- SLC19A4P (solute carrier family 19 member 4, pseudogene)
- ADAMTS7 (ADAM metallopeptidase with thrombospondin type 1 motif 7)
- KCNK7 (potassium two pore domain channel subfamily K member 7)
- ANGPTL2 (angiopoietin like 2)
- TRMT5 (tRNA methyltransferase 5)
- NUP93 (nucleoporin 93)
- ZNF586 (zinc finger protein 586)
- ARG2 (arginase 2)
- CD3G (CD3 gamma subunit of T-cell receptor complex)
- DAXX (death domain associated protein)
- PPP1R14B (protein phosphatase 1 regulatory inhibitor subunit 14B)
- CD6 (CD6 molecule)
- EGFR (epidermal growth factor receptor)
- DSP (desmoplakin)
- KLF9 (KLF transcription factor 9)
- CLPP (caseinolytic mitochondrial matrix peptidase proteolytic subunit)
- OXA1L (OXA1L mitochondrial inner membrane insertase)
- EDNRB (endothelin receptor type B)
- CUL4B (cullin 4B)
- AGRP (agouti related neuropeptide)
- ARID5B (AT-rich interaction domain 5B)
- RPA1 (replication protein A1)
- NOSIP (nitric oxide synthase interacting protein)
- DHPS (deoxyhypusine synthase)
- AOAH (acyloxyacyl hydrolase)
- ADH5 (alcohol dehydrogenase 5 (class III), chi polypeptide)
- ALOX5AP (arachidonate 5-lipoxygenase activating protein)
- OPLAH (5-oxoprolinase, ATP-hydrolysing)
- C3 (complement C3)
- RFX5 (regulatory factor X5)
- KBTBD2 (kelch repeat and BTB domain containing 2)
- BIN3-IT1 (BIN3 intronic transcript 1)
- AQP1 (aquaporin 1 (Colton blood group))
- IPO13 (importin 13)
- COPZ2 (coat protein complex I subunit zeta 2)
- CAPRIN1 (cell cycle associated protein 1)
- NPEPL1 (aminopeptidase like 1)
- ANKRD10 (ankyrin repeat domain 10)
- CHD3 (chromodomain helicase DNA binding protein 3)
- CDC25B (cell division cycle 25B)
- GNAL (G protein subunit alpha L)
- RAC2 (Rac family small GTPase 2)
- SFN (stratifin)
- CALU (calumenin)
- RREB1 (ras responsive element binding protein 1)
- REEP4 (receptor accessory protein 4)
- TMCO1 (transmembrane and coiled-coil domains 1)
- ABLIM1 (actin binding LIM protein 1)
- FOXC2 (forkhead box C2)
- USP14 (ubiquitin specific peptidase 14)
- KIF14 (kinesin family member 14)
- MAP2K5 (mitogen-activated protein kinase kinase 5)
- TERF2IP (TERF2 interacting protein)
- CYP27B1 (cytochrome P450 family 27 subfamily B member 1)
- SMNDC1 (survival motor neuron domain containing 1)
- DICER1 (dicer 1, ribonuclease III)
- ADCY2 (adenylate cyclase 2)
- ELK4 (ETS transcription factor ELK4)
- CREBBP (CREB binding lysine acetyltransferase)
- DNAI2 (dynein axonemal intermediate chain 2)
- RFC2 (replication factor C subunit 2)
- PKLR (pyruvate kinase L/R)
- BNC2 (basonuclin zinc finger protein 2)
- ACO2 (aconitase 2)
- DAP (death associated protein)
- HARS1 (histidyl-tRNA synthetase 1)
- NALF2 (NALCN channel auxiliary factor 2)
- HFE (homeostatic iron regulator)
- FGFR2 (fibroblast growth factor receptor 2)
- DNAJA3 (DnaJ heat shock protein family (Hsp40) member A3)
- STAT3 (signal transducer and activator of transcription 3)
- CGGBP1 (CGG triplet repeat binding protein 1)
- LIPA (lipase A, lysosomal acid type)
